Set: Berberine (chloride hydrate)_SNU-423
Species: Homo sapiens
Database: Harmonizome dataset Tahoe Therapeutics Tahoe 100M Perturbation Atlas
Description: Berberine (chloride hydrate) perturbation in SNU-423 cell line (Tahoe Therapeutics)
Set type: drug perturbation
Association: gene-drug perturbation associations by differential expression of gene following drug perturbation
Measurement: gene expression by RNA-seq

Increased expression (100):
KCNMA1, GBE1, HSP90B1, HSP90AB1, TRIO, CADM1, UBA6, PLOD2, SPARC, P4HA1, HIVEP2, HDAC9, PDE10A, NAV2, PABPC1, AKAP12, MYOF, RBPJ, FMNL2, VEGFA, SOD2, TANC2, FNDC3B, GOLGA4, DST,
HELZ, SDK1, ERO1A, FRMPD4, CDH13, FNIP1, IMMP2L, ASPH, AKT3, APLP2, KMT2E, ZNF292, PRELID2, PCBP2, IGFN1, GRIN2A, MMP12, INTS6, SPTBN1, NDRG1, SMG1, CANX, HMGA2, PLIN2, MACF1,
AFF3, ASAP1, AGAP1, MAGI2, ATP13A3, ERRFI1, P4HB, MSN, TSC22D2, KDM2A, CCNL1, ZCCHC7, MYO1B, ESYT2, PHF21A, EPS8, FBXO32, RBMS3, OPTN, EEF2, JMJD1C, EGFR, UGCG, PDIA3, CDK19,
HILPDA, KMT2C, STAG2, FAM13A, EPB41L2, ATXN1, TIMP2, MED13L, KDM4C, HUWE1, NAP1L1, PHF3, BBX, TMEM132D, SPAG9, MORF4L2, FHIP1A, EFNA5, USP9X, ZNF638, SLC2A3, CD109, RYBP, KIF13A, SETD5

Decreased expression (100):
DCBLD2, GAPDH, VIM, VCL, HLA-B, TMSB10, TPT1, NAMPT, BICC1, HIF1A, ITGB1, CD44, OSMR, EXT1, MARCKS, IER3, THBS1, PHLDB2, LOC112694756, MKI67, STAT1, ANXA2, MT2A, RIGI, IFIT3,
CDCP1, ARL6IP1, PALLD, FN1, RPL35A, SMAD3, IFI6, RPL23, KLF6, EGR1, RPS24, RPL36A, RPL26, HLA-E, ARPC2, ITGA3, HLA-C, THBS2, EIF1, RTN4, ACSL4, ACTG1, GLIS3, TUBB, CTSB,
RRBP1, NABP1, PTPN12, HLA-A, TPM4, GNAS, FTL, NCOA7, TNNC1, SCD, ACTN1, BASP1, PARP14, RPLP1, SLC38A1, RPS21, CENPF, DENND5A, RPS3, ZNFX1, RPL36, WDR1, RPS19, KRT19, TOP2A,
RPL37A, IFI16, IFITM3, RPL12, RPL34, RPS4X, KIF4A, LOXL2, PRR11, RPL19, ZMYND8, GREM1, YWHAB, BCAR3, XAF1, ASPM, RPL32, ATP2B1, ICAM1, NFE2L2, IRF2BP2, GLIPR1, NT5E, NHS, CTSD
